# Total Sirna-Mediated Wtap Tpr GSE130873 2

Organism: Homo sapiens
Source: Enrichr library RNAseq Automatic GEO Signatures Human
Set type: genes differentially expressed between conditions of a GEO RNA-seq study

Up-regulated or higher (250):
AC006486.9, AC007192.4, AC009060.2, AC009302.2, AC009950.1, AC084219.2, AC127070.1, AC245100.1, AEN, AJUBA, AL513122.2, AMIGO2, AMOTL2, AMY1B, ANGPTL4, ANKRD1, ANP32B, ANXA8, ARMCX2, ASF1B, ATAD3A, AURKAIP1, AXL, BMP4, BOD1,
BOP1, BX072566.1, C11orf98, C19orf48P, CALR, CARD11, CCDC137, CCDC86, CCN1, CCN2, CDC25A, CDC45, CDK5R1, CENPS-CORT, CFL1P6, CH17-223I5.1, CH507-9B2.5, CH507-9B2.9, CHKB-CPT1B, CLSPN, CLUH, COL1A1, COL5A1, COL7A1, COX4I1,
COX5A, CST1, CTC-432M15.3, CTD-2161E19.1, CTD-2207O23.3, CTD-3138B18.4, CTPS1, CYC1, DAPK3, DCLK1, DCTPP1, DDX49, DHX37, DKK1, DYNC2I2, DYNLL1, EBNA1BP2, EDN1, EFEMP1, EIF1AXP1, EIF6, EPHB2, EPS8L2, ESS2, ETS2,
F3, FAU, FCGR2A, FJX1, FLNC, FPGS, FRMD6, FST, FZD7, GADD45B, GADD45GIP1, GAS6, GINS2, GNG5, GPATCH4, GTF2H2C, H2AC13, H2AC15, H2AC19, H2AC21, H2AC4, H2AC6, H2AX, H2BC12, H2BC13,
H2BC14, H2BC18, H2BP2, H3C13, H3C14, H3C15, H3C2, H4C14, H4C2, H4C3, HGH1, HLA-C, HNRNPA1L3, HNRNPA3P6, HSD17B10, IFRD2, IGFBP1, IGFBP4, IGKV1OR2-118, INTS4P2, ITGB5, KRT7, KRT81, L1CAM, LIMA1,
LPAR1, LYPD1, MAGOH, MAP3K14, METTL1, MMP1, MRPL12, MRPL21, MRPL38, MRTO4, MSTO2P, MYC, MYL9, NBL1, NCAPH2, NCLN, NDUFA8, NEXN, NKX3-1, NME1, NOCT, NOG, NPC2, NPM3, NR2F2,
NXF2, PALM2AKAP2, PBDC1, PDRG1, PITX1, PKMYT1, PLAU, PLK2, PMEPA1, PODXL, PODXL2, POLD2, PPP1R14B, PPP1R15A, PRAG1, PRELID1, PRICKLE1, PRPS1, PRPS2, PTPRF, PUF60, RABL6, RBM42, RECQL4, REXO1,
RGS10, RIC8A, RND3, RP11-111F16.2, RP11-111F5.2, RP11-146B14.1, RP11-184J23.2, RP11-234B24.6, RP11-2C24.9, RP11-343C2.11, RP11-438J1.1, RP11-632C17__A.1, RP11-73M18.2, RPL23AP2, RPL23AP66, RPL8, RPS21, RPS6KA4, RRS1, SCAF1, SCARA3, SCG5, SCN5A, SEMA7A, SERPINB2,
SERPINE1, SF3A2, SH3BP4, SHANK3, SLC25A25, SLC7A2, SLC7A5, SMAD7, SNRPA1, SPR, SRM, SURF2, SUV39H1, TAGLN2, TAX1BP3, TBC1D2, TECRP1, TFRC, TGFBI, THAP4, THBS1, TIMM10, TIMP1, TMED7-TICAM2, TMED9,
TMEM107, TMEM35B, TNFRSF12A, TOE1, TOMM6, TRAF2, TRAPPC1, TRMT1, TSR3, TUBA4A, TUBB2A, TUBB4B, TUFT1, VARS1, VAV2, WDR43, WDR74, WFS1, ZMYND19, ZNF354B, ZNF511-PRAP1, ZNF625-ZNF20, ZNF703, ZNF709, ZYX

Down-regulated or lower (250):
ABC14-864958H18.2, ABCA1, AC004231.7, AC007318.5, AC255361.1, ACOT1, ACSL3, AGAP7P, AGGF1P3, ALDOC, AMY1A, AMYP1, ANXA9, APH1B, ASAP3, ASS1P1, BCL11B, BLOC1S5-TXNDC5, BP-21264C1.1, BTBD8, BZW1P2, C4B_2, CA12, CARD19, CARM1LP,
CARMIL3, CCDC181, CCNG1, CCNG2, CEP70, CHRD, CHRNA6, CICP22, CICP26, CIDEB, CKM, CLEC18A, CLIP4, CMTM7, CPT1B, CRIP1, CSF3, CT45A3, CTB-161M19.2, CTB-70D19.1, CTD-2192J16.17, CTD-3006G17.2, CXCR5, CYP51A1, DDIT4,
DENND11, DHCR7, DNAAF11P1, DOCK11P1, DPM3, DUX4, DUX4L26, DUX4L27, EEF1A1P12, ELOA3P, EPM2AIP1, FADS2, FAM197Y7, FAM25BP, FAM47E-STBD1, FAM90A17, FANCD2OS, FASN, FBXW10, FDFT1, FERP1, FGFBP2, GALP, GNGT1, GPR27,
GPR42, GPRC5C, GRIK3, GRIN2C, GS1-388B5.5, GUSBP9, HAO1, HGFAC, HMGCS1, HNRNPA1P7, HNRNPA1P74, HNRNPA3P10, IDH1, IFNL4, IGHVII-30-43, IGKV1OR1-1, IL40, INSIG1, ISY1-RAB43, KCNF1, KCNK7, KCTD15, KLF9, KRT17P7, LA16C-60G3.8,
LAMA3, LDLR, LLNLF-176F2.1, LRRC37A, LSS, LZTFL1, MAB21L2, MAGEA3, MAP2K6, MARCKSL1, MATN4, ME1, MIF4GD, MRGPRX2, MROH4P, MSANTD1, MSMO1, MT3, MTATP6P19, MTND1P9, MTND5P27, MUC5B, MXI1, MYH7, NEO1,
NF1P10, NKX2-3, NPY4R2, NUTM2HP, NXF2B, OR10AF1P, OR10H5, OR10U1P, OR13Z2P, OR2A20P, OR2T5, OR4Q2, OR6K3, OR7E90P, PADI4, PCDHAC1, PCSK9, PIM1, PLA2G2A, PLEKHG4, PLEKHG5, PLEKHH3, PLXNB1, PMS2P7, POM121L7P,
POTEG, PPFIA4, PPP1R26P3, PRAMEF10, PRAMEF26, PROB1, PTGES, PTPN6, PWP2, RAB37, RAB38, RAB3D, RASD1, RDH11, REEP6, RP1-49C23.1, RP11-1379J22.7, RP11-139K1.2, RP11-152F13.13, RP11-15E1.6, RP11-216M21.8, RP11-365F18.6, RP11-385M4.3, RP11-3L10.2, RP11-420L9.2,
RP11-432M8.2, RP11-536C10.26, RP11-545J16.1, RP11-552J9.14, RP11-56L13.4, RP11-572P18.1, RP11-577H5.5, RP11-597A11.3, RP11-665E10.5, RP11-735A19.2, RP11-747H12.1, RP11-846F4.10, RP11-974F13.5, RP5-1028K7.3, RP5-864K19.6, RPL23AP47, RPL23AP7, RPS10P3, RPSAP42, RSPH10B2, SACK1B, SCD, SCNN1A, SCRN2, SEMA3B,
SEMA6B, SLC17A7, SLC25A39P1, SLC2A12, SLC2A3P1, SLC32A1, SLCO4A1, SLCO4C1, SMARCE1P2, SOX14, SPATA31E3P, SPATC1, SPCS2P4, SPRY1, SREBF1, SSX7, STARD4, STIMATE-MUSTN1, STON1-GTF2A1L, SYCE3, TAS1R2, TBC1D3D, TBC1D3H, TCEA3, TERF1P3,
TEX28, THY1, TICAM2, TLX1, TM4SF19, TMEM135, TMEM154, TMEM41B, TMX2-CTNND1, TNFRSF10D, TNFSF12-TNFSF13, TNNI3K, TP53TG3B, TPR, TPSAB1, TRAC, TRAF1, TRIM51DP, ULK4P2, USP17L16P, WDR41, WFIKKN2, ZCCHC24, ZHX1-C8orf76, ZNF80

Study: GSE130873
